# BRD-K08219814

Organism: Homo sapiens
Source: Harmonizome dataset LINCS L1000 CMAP Chemical Perturbation Consensus Signatures
Set type: small molecule perturbation
Association: gene-small molecule associations by differential expression of gene following small molecule perturbation
Measurement: gene expression by L1000 assay

Increased expression (238):
MSRA, ADGRA3, HOXA4, NPHS2, DENND2D, HOXA5, GLYAT, NINJ2, LITAF, PTPRD, MOG, XPNPEP2, TRPM3, GBA3, HOXA2, SLC17A1, SLC12A3, HAO2, DSN1, CISD1, LARS1, PSME3IP1, CHN2, CYP4A11, APOM,
CEBPD, ZIC4, FAIM, NEUROD2, PRKCQ, MMP8, SLC22A6, BHMT2, PIP4K2A, RBFA, PTGDR2, COX7C, SHBG, CUBN, GOT2, KCMF1, ALDH8A1, TTC27, CIT, TRIM32, MRPS30, CDH3, BHMT, NAT8B, PKP4,
PHC2, P2RY13, TEX10, ERGIC3, MYL9, TGFB1I1, PDE3A, NPR3, SLC13A1, PDE4C, KIAA0319L, SEC14L5, PTPRN2, PPP4R1, CYP24A1, KCNJ2, PDLIM1, GPR20, NPTX1, PAH, ENOSF1, ZNF154, SLC22A11, GLB1L, RPL26,
AGAP1, DYNC1I1, PTH1R, GTF3C2, ITGA4, AOAH, KCNJ15, SLC25A13, AJAP1, PARP8, SLC2A9, MYBPC2, CHRDL1, NOP14, THNSL2, KL, MRPL11, PLBD1, ANKRD40, PIAS2, CUTA, RAB1B, ABCB1, MAPK13, CLIC2,
SATB2, B9D1, CTSK, PALB2, MOBP, MVB12B, TLE2, URB2, PFDN1, URB1, SLC66A2, DCC, NDN, GAB1, PBLD, RAPGEF5, RTL8C, JCHAIN, SLC22A13, SYN3, ARB2A, CFLAR, NELL1, MRAP, KCNJ9,
SPIN2A, PTPRB, PARN, COX10, GZMA, SETBP1, MYLK, QTMAN, SCARF1, MTARC1, SIK2, KIR2DS4, RIPK1, EFEMP2, XRCC2, ULK2, TRHDE, ST8SIA3, CHMP3, ETNK2, SERPINF1, CCDC51, ABCC6, C1orf54, TRIM44,
TMEM258, PPP1R12B, PDE4A, TPBG, KCTD14, DDX46, PFDN4, TPM1, PPP2R5E, GRM1, PTRH2, NACA4P, DNASE1L3, PIK3CG, TZMP1, VCAM1, UMOD, SETD3, CD84, C1orf21, GABRG2, PPM1H, TMEM144, PAM16, LOXL2,
SOCS6, FOXF1, RAB36, TAPBPL, ERC1, CSF2RB, SLC13A3, AKAP5, KRT38, SLC5A12, STK32B, NIF3L1, HPD, DCHS2, CRX, DYNLL1, IL5RA, PLIN2, GDPD5, ANXA3, REN, G6PC1, STAT6, TRIM37, TXNDC15,
FGF1, DHX35, PEX5L, SPATS2L, POLD3, SMYD2, KRT5, SYDE1, ANO2, CFAP74, DGCR5, STARD13, STS, DPEP1, FBLN5, KLHL23, FMO4, GRM8, ABHD14A, ANKRD34C, MRPL36, PDE6B, TMEM11, CST7, PARM1,
COXFA4, KERA, EGOT, CORO2B, CRHBP, CADM3-AS1, TRIT1, EPCAM, MYLIP, CABYR, RPL23AP32, EIF4B, TCN2

Decreased expression (204):
TMED9, ANGPT2, TRAF4, GATA4, CEBPA, MAVS, COLGALT1, RRAS2, STARD3, XPO1, CCL27, CTSD, RAD9A, PLPPR2, LMBR1L, KLHL25, CGREF1, GTF2H4, TYK2, AHSA1, MEG3, POPDC3, CLK2, SMARCD2, BICDL1,
IDH1, LRCH4, ELK1, SYMPK, CCT3, PDIA3, LIG1, ARHGEF1, DLST, HSP90AA1, CELSR3, GAA, PKNOX2, PSMD13, APH1A, ARL4D, PIP5K1A, TCIRG1, HNF1A, MICALL2, TMEM8B, TAF15, GBP2, AUP1, CALCRL,
CR2, HLX, NUPR1, RPS2, ZNF79, PAPSS2, LRFN3, ICOS, PCYOX1L, PHF7, ITPR2, SELL, MAN2B1, RBCK1, ENTPD6, RPS6KB2, NUCKS1, PNPLA6, ZNF432, AAMP, PLD2, FXYD2, ATXN3, BBS4, MAB21L2,
IL10RB, ACAP2, TCHH, NAGK, LAMP2, TPP1, ABCD4, NSFL1C, METTL25B, ARF5, SEC24D, IL23A, TFRC, NRG2, SFRP5, PMCH, ST6GALNAC4, CD82, RUNDC3A, CRYBA2, ULK1, TLX2, TUBA1A, GPC1, F5,
NR4A2, PVR, CLGN, TGM5, PRMT2IP, MNMIP1, MGST2, CMTM6, SUSD4, L1CAM, FUS, CRELD1, GPRIN2, PSAP, CARS1, LRRFIP2, MCCC1, CBS, ZNF14, GRIA1, ADAM15, GGPS1, P2RX3, MED1, HDHD3,
ARMC7, TTLL3, SNED1, SLC16A10, ASAP3, PRKCA, ADRA1B, PNMA3, MKRN3, IL9, IL3RA, TCAF1, NLRP2, FADS3, CEBPG, FAM30A, SHCBP1, DAG1, ZBTB48, IDUA, MRPL18, PRR14, ZFP37, BLCAP, SEZ6L2,
GABRE, IGFBP3, AP5Z1, PLK3, GNAI2, BCL6, EPHB6, CALCOCO2, SC5D, BZW1, RHBG, PYGB, CBX4, DOK4, ZNF768, IFNAR2, FDXR, B2M, CSNK2A1, MAFK, SEC61A1, ATP8B3, FZR1, GOLGA2, BBC3,
CMTR1, TNNI3, CC2D1A, WDR62, PRPH, CCL1, GRAMD2B, ISOC2, ULBP2, BET1L, TWF2, SYPL1, SH3BP2, ALDH9A1, HSPH1, EFNA3, PEX2, ACTL6A, TST, CRAT, VAMP7, ESM1, TNK2, INSL6, GRB2,
TAOK3, IRF5, BAK1, KRI1
